Organism: Mus musculus
Source: Enrichr library RNAseq Automatic GEO Signatures Mouse
Set type: genes differentially expressed between conditions of a GEO RNA-seq study

Up-regulated or higher (250):
1700008O03Rik 4930526A20Rik 4933407L21Rik A730015C16Rik Aasdh Abhd14b Abhd18 AC182748.2 Acrv1 Adamtsl5 Adgrf5 Akap19 Ampd2 Angptl6 Ankrd6 Ano7 Aste1 Atp8b3 AW549877 B430218F22Rik BC030499 Bend6 Bmx Brox C4b
Cd160 Cd300lg Cdc37l1 Cdh10 Cfap119 Cfap300 Cfl2 Chit1 Chml Chrna1 Cks1brt Clic3 Cmtm2a Cpt1b Csmd2 Csmd3 Cxadr Cxcl1 Cyp2u1 D930048N14Rik Dcdc2a Ddx3y Defb42 Dlx6 Dnah14
Dnajb4 Dynlt2a2 Eef1akmt3 Elapor2 Eml1 Fam241b Fbxl12 Fbxl9 Fcgbpl1 Fgf2 Fzd4 Gfi1b Ggn Gm10076 Gm10110 Gm10775 Gm11870 Gm11874 Gm12191 Gm12258 Gm12573 Gm13341 Gm13433 Gm14086 Gm14288
Gm14421 Gm14735 Gm14749 Gm15602 Gm15667 Gm16027 Gm16077 Gm16531 Gm17538 GM17555 Gm18180 Gm19035 Gm20111 Gm2026 GM20499 Gm21960 Gm21970 Gm2606 Gm26992 Gm27029 Gm28041 Gm28043 Gm28047 Gm29094 Gm29126
Gm29609 Gm42878 Gm44790 Gm5559 Gm5884 Gm6061 Gm6136 Gm6161 Gm6741 Gm7334 Gm7336 Gm7729 Gm8181 Gm8226 Gm8493 Gm8738 Gm9480 Gm9790 GM9817 GM9864 Gm9923 Greb1l Grm5 Guf1 Gvin-ps6
H2-Q10 H4c14 Hmgn2-ps1 Hsd3b2 Hspb9 Htr2b Hypk Icam5 Igfbp4 Ighg1 Ighg2b Ighv1-32 Ighv11-1 Igkv8-16 Il11 IL1F9 Kbtbd6 Kcna3 Lin7b Lrif1 Lrig2 Lrrc75b Lrrc8e Lurap1 Mboat4
Mdga2 Mkrn2os Mroh6 Ms4a6c Msto1 Mxra8 Myl6b Myom2 Myzap Nek5 Nnat Npat Nscme3l Ogt Ovgp1 Padi3 Pbx4 Pced1a Pfkfb2 Phldb1 Phyhd1 Pigm Pkn3 Pm20d1 Pon3
Pot1b Ppara Ppef2 Prr18 Prrg2 Prss35 Ptger2 Rab34 Rell2 Rgs9bp Rhd Rpl13-ps6 Rpl23a-ps3 Rpl3-ps1 Rpl3-ps2 Sec61a2 Sema3b Serpinb8 Setd4 Sh2d6 Siglec1 Sirt4 Slc16a4 Slc22a13 Slc25a15
Slc26a6 Slc28a3 Slc2a4rg-ps Slc7a14 Smug1 Snhg11 Soat2 Spdya Sphk1 Spr-ps1 Svep1 Syde2 Taok1 Tbx20 Tceal1 Tedc2 Tent2-ps1 Tma7-ps Tmc3 Tmc4 Tmem128 Tmem161b Tmem220 Tmem44 Tmprss11d
Trappc2 Trim34b Trim63 Tssk2 Uba52-ps1 Ubb-ps Usp36 Vasn Vmn2r55 Vwa7 Vwf Yap1 Yod1 Zbed6 Zbtb8b Zfp11 Zfp354a Zfp707 Zfp708 Zfp781b Zfp937 Zfp960 Zfp976 Zfr2 Zglp1

Down-regulated or lower (250):
BC024139, Sh2d4a, P4ha2, Ogfod3, Ppfia3, Mthfsl, Cbx3-ps6, Gm10392, Zdhhc3, Acsbg1, Olfml3, Yaf2, Rps27a-ps3, Igkv2-109, Ighv1-34, Gm14667, Cgnl1, Rps6-ps4, Gm4735, H2ac13, AI481877, Pakap, Muc13, Cacna2d2, Gm3055,
Eng, Anln, Pde8b, Zfp968-ps, Dock4, Ap4s1, Fmn2, Ube2l3, Pglyrp1, Rpl19-ps11, Klhl22, Pde6d, Emc10, Cyb561d2, Alad, Cx3cr1, Gpx7, Fndc4, Hs1bp3, 1810009A15Rik, H2ac18, Gm17968, Mertk, Llph-ps2, Mrpl13,
Pla2g15, Igkv5-43, Lyrm4, Fdft1, Gm1972, Ogfrl1, Gm5526, Triml2, Igkv4-53, Rnasek, Igkv14-126, Igkv2-112, GM43738, Prrt3, Lyrm2, Gm15807, Eda, Il15ra, Nmi, Micos13, Gm10171, Capn3, Nhlrc1, Ighv8-5, Ndfip2,
Lxn, Ribc1, Fau, Sec23a, A4galt, Ighv2-6, Zfp358, Gm13835, Il18r1, Ticam2, Igkv11-114, Igkv12-38, Acvr1, Slc25a16, Phospho1, Gm10039, Nelfe, Gm7862, TCTE3, Tgm2, Lsp1, Elovl7, Slain1, Wnk3, Cacnb2,
F2r, Svip, Pdcd1lg2, Blvra, Gm42543, Zfp658, Nlrp1b, Eif4ebp1, GM11518, Insm1, Mrpl48, Gm4294, Gm44216, Plscr1, Gm14308, Nipa1, Irak3, GM20388, Abca6, Arl3, Igkv14-126-1, Garin5a, Cercam, Plaat3, Fhip1a,
Gm5819, Igkv15-103, Ighv5-21, Gm17174, Gm43710, Pkp4, Vmn2r97, H2bc4, B930094E09Rik, Espnl, Gm14849, Arvcf, Ca7, Prmt6, Ighv1-56, Tnnc1, Dhrs7, Gm15878, RP23-414I24.11, Enah, Ak4, Lcat, Nanp, Adgra2, Glt1d1,
Shroom1, Rarres2, Itga9, Lrig3, GM28048, Igkv6-23, Nrg1, Npr3, Plau, Gm20637, Stxbp4, Ighg2c, Tnfrsf21, AI429214, Kcnk3, Igkv9-129, Zfp691, Ighv2-2, Gm14227, Fhdc1, Gm10073, Btc, H4c17, Rpl13-ps3, Ighv1-38,
Tpgs1, Tacc2, Dnaaf5, Fads1, GM43796, Chrm4, Synpo, Cuedc1, Sema6b, I0C0044D17Rik, Gm12435, Calhm6, Esrp2, Ndufs5, Tmed2b, Gm11110, Mcph1, Eps8, Mex3d, Bmyc, Fam221b, Smad1, C4bp, Rln3, Etfa,
Amd-ps3, Ndufb3, Iglv2, Gm11353, Suclg1, Tmem269, Lyz1, Tmem9, Gna15, Brdt, H2bc15, Skida1, Btg3, Igkv2-107, Ccdc88a, Afp, Fnbp1l, Gm7887, Kcnn1, Gstp-ps, Mtrfr, Zfp628, Mettl16, Epm2a, Celf5,
Gm28693, Gm14305, Ubtd1, Gm14419, Lrmda, Gm4654, Akip1, Manbal, Egfl7, Polr2l, Gm14584, Gm9845, Decr2, Hivep3, Cadm3, Tns1, Igkv4-55, Bdh1, Glb1l2, Alox5ap, Rad51c, Gbp10, Ighv1-63, Rit1, Rbm11

Gene set: Fty720 Experimental Encephalomyelitis Eae GSE94636 1
Study: GSE94636
